Gene list: moroxydine-1527
Species: Homo sapiens
Database: Enrichr library Old CMAP
Set type: genes differentially expressed after treatment with a drug or compound
Resource: http://www.broadinstitute.org/cmap/

Up-regulated or higher (100):
AKAP8L, APBA2, APBB2, ASB1, ATAD5, BABAM2, BAHCC1, BCO1, C2orf68, CA1, CAMK2B, CAMSAP1, CCL22, CDC25A, CDC25C, CES3, CHRM3, CNKSR2, COL11A2, DEAF1, DGAT1, DHRS2, DNAJB12, DOCK5, DSE,
DUSP2, EFNB3, EHMT1, EIF4G2, FBXO2, FBXO22, FHIT, FRK, FUT4, GPR143, HDAC7, HOMER3, HOXA10, HTR1E, IDUA, IFT122, IKBKE, INHBA, KCNK10, KLRD1, KYNU, LAX1, LINC03124, LOC399491, LPXN,
MAP3K1, MARS1, MCF2L, MID1, MRTFA, MTA2, MYL10, NGDN, NPR3, NRSN2, NT5E, OLFML2A, OLFML2B, OSBPL10, PADI1, PCDHB12, PCNX2, PDE6B, PDE9A, PEX5L, PLEKHF1, PMEL, POLL, PPP3R1, PRKCB,
PROS1, PRPH, PWAR5, RELB, RNF122, RPL7, RREB1, S100A13, SIGLEC15, SLC4A7, SLC5A5, SLC67A1-AS, SLC7A11, SLCO3A1, SPRY2, SYBU, TANC2, TAOK1, TNFRSF25, TRD, TSPAN9, TTC9, UBOX5, ZMYM2, ZNF747

Down-regulated or lower (100):
- ALPK1 (alpha kinase 1)
- APBB3 (amyloid beta precursor protein binding family B member 3)
- ARHGAP10 (Rho GTPase activating protein 10)
- ARSB (arylsulfatase B)
- B9D2 (B9 domain containing 2)
- BBS1 (Bardet-Biedl syndrome 1)
- BICRA (BRD4 interacting chromatin remodeling complex associated protein)
- BMP4 (bone morphogenetic protein 4)
- C1orf105 (chromosome 1 open reading frame 105)
- CATSPERZ (catsper channel auxiliary subunit zeta)
- CBX8 (chromobox 8)
- CCDC85C (coiled-coil domain containing 85C)
- CGA (glycoprotein hormones, alpha polypeptide)
- CHPF (chondroitin polymerizing factor)
- CLCF1 (cardiotrophin like cytokine factor 1)
- CNGB3 (cyclic nucleotide gated channel subunit beta 3)
- CNN2 (calponin 2)
- CNR2 (cannabinoid receptor 2)
- CNTRL (centriolin)
- CORO7 (coronin 7)
- CTSF (cathepsin F)
- CUL9 (cullin 9)
- DDX54 (DEAD-box helicase 54)
- DNAJA4 (DnaJ heat shock protein family (Hsp40) member A4)
- DNAL4 (dynein axonemal light chain 4)
- ERN2 (endoplasmic reticulum to nucleus signaling 2)
- FBXO31 (F-box protein 31)
- FGD1 (FYVE, RhoGEF and PH domain containing 1)
- GABRB2 (gamma-aminobutyric acid type A receptor subunit beta2)
- GAMT (guanidinoacetate N-methyltransferase)
- GIT1 (GIT ArfGAP 1)
- GNG4 (G protein subunit gamma 4)
- HOXA5 (homeobox A5)
- HPN (hepsin)
- INO80D (INO80 complex subunit D)
- JHY (junctional cadherin complex regulator)
- KDM5C (lysine demethylase 5C)
- KIZ (kizuna centrosomal protein)
- LIN7B (lin-7 cell polarity scaffold B)
- LINC00115 (long independently transcribed non-coding RNA 115)
- LOC100287025
- LOC100288387
- LRP2 (LDL receptor related protein 2)
- MAP9 (microtubule associated protein 9)
- MAST3 (microtubule associated serine/threonine kinase 3)
- MCOLN1 (mucolipin TRP cation channel 1)
- MFSD11 (major facilitator superfamily domain containing 11)
- MFSD12 (major facilitator superfamily domain containing 12)
- MOK (MOK protein kinase)
- MON1B (MON1 vesicular trafficking associated B)
- MRPL2 (mitochondrial ribosomal protein L2)
- MVP (major vault protein)
- NFKBIB (NFKB inhibitor beta)
- NPFFR1 (neuropeptide FF receptor 1)
- NPIPB3 (nuclear pore complex interacting protein family member B3)
- OAS3 (2'-5'-oligoadenylate synthetase 3)
- OSGIN1 (oxidative stress induced growth inhibitor 1)
- PARG (poly(ADP-ribose) glycohydrolase)
- PIM2 (Pim-2 proto-oncogene, serine/threonine kinase)
- PMS2P5 (PMS1 homolog 2, mismatch repair system component pseudogene 5)
- POM121 (POM121 transmembrane nucleoporin)
- PSME3IP1 (proteasome activator subunit 3 interacting protein 1)
- RAB11FIP5 (RAB11 family interacting protein 5)
- RAB30 (RAB30, member RAS oncogene family)
- RAB3D (RAB3D, member RAS oncogene family)
- RAD54L2 (RAD54 like 2)
- RFTN1 (raftlin, lipid raft linker 1)
- ROM1 (retinal outer segment membrane protein 1)
- RPH3AL (rabphilin 3A like (without C2 domains))
- SCAMP3 (secretory carrier membrane protein 3)
- SCN1B (sodium voltage-gated channel beta subunit 1)
- SH2D4A (SH2 domain containing 4A)
- SLC8B1 (solute carrier family 8 member B1)
- SNAPC2 (small nuclear RNA activating complex polypeptide 2)
- STRA6 (signaling receptor and transporter of retinol STRA6)
- SULT4A1 (sulfotransferase family 4A member 1)
- SUN2 (Sad1 and UNC84 domain containing 2)
- SYT17 (synaptotagmin 17)
- TFF2 (trefoil factor 2)
- TMC5 (transmembrane channel like 5)
- TRAIP (TRAF interacting protein)
- TRIM16 (tripartite motif containing 16)
- TTC33 (tetratricopeptide repeat domain 33)
- ULBP2 (UL16 binding protein 2)
- UNC93B1 (unc-93B1 regulator of TLR signaling)
- UPP1 (uridine phosphorylase 1)
- USP19 (ubiquitin specific peptidase 19)
- USP20 (ubiquitin specific peptidase 20)
- VGF (VGF nerve growth factor inducible)
- WNT10B (Wnt family member 10B)
- YIF1B (Yip1 interacting factor homolog B, membrane trafficking protein)
- ZBTB22 (zinc finger and BTB domain containing 22)
- ZCWPW1 (zinc finger CW-type and PWWP domain containing 1)
- ZNF211 (zinc finger protein 211)
- ZNF282 (zinc finger protein 282)
- ZNF286A (zinc finger protein 286A)
- ZNF329 (zinc finger protein 329)
- ZNF652 (zinc finger protein 652)
- ZNF74 (zinc finger protein 74)
- ZNF821 (zinc finger protein 821)
